Organism: Mus musculus
Source: Enrichr library RNAseq Automatic GEO Signatures Mouse
Set type: genes differentially expressed between conditions of a GEO RNA-seq study

Up-regulated or higher (250):
Ocm Slc51b Eif4ebp1 Irf5 H2ac20 Cars1 Lyz1 Defa43 Naaladl1 Dcdc2c Klhl15 Gm57858 Actb Dok1 Gm14057 Defa17 Arhgap9 C130074G19Rik Zfp566 Dusp5 Fam234b Nudt17 S100a9 Mroh3 Znhit6
Noc2l Sft2d1rt Snhg11 Phlda2 Mvp Ccl25 Gm12411 Sphk1 Ace Ecm1 Defa24 Bok Vstm2l Sprr1a Nradd Creb3l3 Sfn Catsper4 Ypel1 Btbd19 Syt8 H2ac11 Setd6 Slurp1 Npr1
Baiap2 Cmtm3 Arl4a Defa21 Habp2 Lbp Bysl Col7a1 Lpl Lair1 Card9 Gm2445 Grwd1 Entrep1 Noc4l Defa37 Apoa4 Cavin3 Nle1 Arhgef40 Aadac Sprr2h Rbp1 S100a8 Mt1
Rbm19 Akr1b8 Gm20656 Ifrd1 Atad3a Pbp2 Tubb4b Ada Itln1 Gemin4 Hba-a1 Eomes Defa38 Hbb-bs Erich4 Defa34 Klf2 Gpat3 Fabp2 Tm4sf5 Slc17a4 Rbm4b Ddit3 Psat1 Defa23
Wdr12 Tmem181b-ps Etv4 Rrp12 N4bp3 Mdm4-ps Junb Anpep Ier2 Tuba4a AY761184 Apoa1 Hbegf Anxa2 Pmp22 mt-Nd6 Bcl2l15 Fabp6 Gm16867 Krt27 R3hdml Mptx2 Lrg1 Stk32c Rrp15
Fosl1 Defa36 Rpl36-ps3 Defa20 Defa29 Gm4750 Stn1 Tmigd1 Slc30a2 Gm4366 Mapk11 Cyp2d26 Tnfaip8l2 Anxa9 Tpm2 Cdk5rap1 Gm5697 Grb10 Krt18 Syt12 Faap100 Ier5 Bco1 Cpn1 Amn
Sprr2k Chchd2l2 Cldn4 Tuba1c Tubb4b-ps2 Acaa1b Trib3 Fpgs Ccdc87 Zfp773 Mogat2 Mt2 Slc51a Khdc1a Mdfi Gnat1 Defa30 Slc26a6 Bop1 Cphx1 RP23-182C11.3 Gm20449 Lrfn4 Lyar Agpat2
Angptl4 Cidec Plek2 Map2k3 Nop56 Acot9 Arl14 Crybg3 Rnase1 Ripk3 Shmt2 Pkp3 Defa22 Tm4sf4 Gbp2b Tmem125 Ly6d Ggt1 Gm13772 Hesx1 Gm20768 Gm4518 Megf11 Chil6 Tkt
Asns Vwf Mthfd2 Smox Heatr3 Mtcl1 4930524J08Rik Defa32 H2bc12 Ambp Gm13323 Gm16148 Lpcat4 Rgs2 Mpp3 Sdcbp2 Gadd45a Sema7a Trim29 Ctsf Arg2 RP23-220F20.2 Ddx43 Lgals2 Defa3
Plaur Lix1l Dok2 Serpina1b Pdk4 Sat1 Polr1e Cndp2 Erdr1x Slc3a2 Gss Cimip5 Pdlim2 Areg Fut2b Pum3 Ptrh1 Cyp4f16 Rnf183 Gm10653 Ly6g6c Afm Arhgdig Tnfrsf12a Rbm14

Down-regulated or lower (250):
2510009E07Rik 9930111J21Rik1 Ackr3 Acp3 Adamts15 Adamts3 Adcy2 Adgra3 Ak4 Akr1c14 Akt3 Amigo2 Apbb1ip Apol10a Apol10b Apol11b Arhgap24 Atp8b2 Avpr1b Axl B4galt5 Baiap3 BC023105 Bmf Btg3
Btnl7-ps Cachd1 Calcoco1 Capn11 Casp12 Ccl28 Ccnd2 Ccrl2 Cd274 Celf3 Chd5 Chga Chgb Chst15 Ciita Clec14a Cmpk2 Ccr4 Cpe Cplx2 Crisp3 Ctns Ctso Cyfip2 Dennd2b
Dipk1a Dnah5 Dnajb13 Dtx3l Efhb Eml1 Emp2 Enpp5 Epm2a Etv1 Fam114a1 Fam149a Fbxo10 Fgf1 Fgfr3 Fhl1 Fzd4 Gbp6 Gbp9 Gcg Glis2 Gm10259 Gm10293 Gm11992 Gm12250
Gm13292 Gm14443 Gm20521 GM26602 Gm44973 Gm4735 Gm5431 Gm5559 Gm5879 Gm6548 Gm7935 Gm8141 Gper1 Gpld1 Grap2 Gulp1 H2-Q4 H2-Q6 Hpse Ifi44 Ifi47 Ifit1bl1 Ifit1bl2 Ifit2 Igtp
Iigp1 Iigp1c Insl5 Insm1 Irgm1 Irgm2 Itgb2 Kcnj2 Kcnk3 Kif1a Kifc3 Klb Klhdc7a Ldah Lipg Lrp11 Lrrc31 Lyn Lypd8l Lyzl4 Lzts3 Map2 Map2k6 Marveld1 Mavs
Mitf Mnx1 Mpeg1 Mpp2 Msn Mylip Narf Ncald Nckap1l Neurod1 Neurog3 Nkx2-2 Nlrc5 Nod1 Nts Nxpe2 Oasl2 Osbpl2 Paics Pappa2 Parp14 Parp9 Pcsk1n Pcyox1 Pde4b
Pde8a Pdzd7 Pdzrn3 Peg3 Perm1 Phf11a Piezo2 Pik3ip1 Pkia Plekhd1 Poglut3 Pou6f1 Ppargc1a Ppp1r3f Ppy Pros1 Ptger3 Ptprm Ptprn Ptprt Pxylp1 Pygb Pyy Rab43 Rasd2
Resp18 Rfx6 Rhoq Rimbp2 Cck Rnf145 RP23-325D10.3 Rsad2 S100pbp Sack1c Samhd1 Scg2 Scg3 Scgn Sec14l1 Sec22c Sectm1b Sema3f Sesn3 Sez6l2 Sfxn5 Sh2d7 Shisa2 Slamf7 Slc18a1
Slc25a45 Slc27a2 Slc5a8 Slc9a4 Slfn1 Slfn2 Smoc1 Smoc2 Smpd3 Snap29 Snx25 Socs5 Sorbs2 Sp100 Spock2 Sst Sstr2 Stat1 Steap3 Stk26 Stxbp1 Syn2 Syt13 Tbkbp1 Tent5b
Tent5c Tfrc Tgtp2 Tmem182 Tmem184b Tmem231 Tmem260 Tmem50b Tnfaip8l3 Tnfsf10 Tph1 Tppp Trim30d Trim62 Ttll1 Vim Vipr1 Vwa5b2 Wwc2 Zfp1009 Zfp239 Zfp385b Zfp61 Zfp968 Zswim9

Gene set: Transcriptome-Wide Gene-Expression Enteroendocrine Cell-Deficient GSE134202 1
Study: GSE134202
